Set: HttQ74 Changed Genes Before Transgene Induction In PC12 Cells GSE10581
Species: Mus musculus
Database: Enrichr library HDSigDB Mouse 2021
Study: GSE10581
Set type: gene signatures collected for Huntington's disease research
Resource: https://www.hdinhd.org/

Genes (73):
Ptrhd1, Nr2c1, C9, Mfge8, Frmd8, Tmem150a, Cald1, Krt1, Ttf2, Tcf7l2, Hormad2, Ppm1d, Ocm, Krt7, Amhr2, S100a13, Ubc, Ankrd42, Dnajc13, Nim1k, Tdrd5, Slc39a6, Hoxc10, Mad2l1bp, Reep3,
Ptgdr, Cacng2, Ppm1l, Serinc5, Helb, Acy3, Nnmt, Spa17, Ttc9, Ltbp3, S1pr5, Tle3, Pex16, Kcnc1, Krt2, Ubb, Specc1l, Atp6v1g2, Kctd14, Slc5a5, Rnf151, Arhgap18, Kcnb2, Atrip, Mgst3,
Rgs2, Cisd3, Flywch1, Zmynd8, Pik3r3, Snx18, Asmt, Rflnb, Psmb8, Pih1d1, Fn3krp, Pde9a, Mapk13, B3galnt1, Slc66a2, Dtx3, Hoxb5, Lgals1, Dlgap1, Ier5l, Ccl7, Sec23a, Ampd3
